Organism: Mus musculus
Source: Enrichr library RNAseq Automatic GEO Signatures Mouse
Set type: genes differentially expressed between conditions of a GEO RNA-seq study

Up-regulated or higher (250):
Aars1, Acot7, Adam10, Adam8, Adm2, Akr1b8, Akt2, Aldh1l1, Aldoa, Alpk1, Anxa7, Apaf1, Apobec3, Apol10b, Arap2, Arf2, Arhgef10l, Asns, Atp10b, B3galt5, B3gnt3, B4galt1, Bag3, Bak1, Barx2,
BC023105, Bcl2l15, Bcl3, Birc3, Blnk, Bst2, C3, Cap2, Card10, Cars1, Cd14, Cd38, Cd9, Cdkl5, Ceacam1, Cebpd, Celsr1, Chst13, Clic1, Clptm1l, Coa5, Cpne2, Creld2, Cs, Csf1,
Cyb561, Dmbt1, Dnah17, Dpagt1, Dtx3l, Duox2, Duoxa1, Duoxa2, E230025N22Rik, Ecscr, Ehd4, Eif4ebp1, Eif6, Elac1, Eno1b, Ero1a, Ethe1, F830016B08Rik, Fam177a2, Fam3d, Fbxo34, Fdps, Fkbp11, Fkbp5, Flot2,
Gadd45g, Gale, Gapdh, Gdpd1, Gm11545, Gm12185, Gm12250, Gm3200, Gm4217, Gm5537, Gm8349, Gmds, Gorasp2, Got1, Gpd2, Gpi1, Gpx2, Gpx2-ps1, Gusb, Gsr, H13, Hif1a, Higd1a, Hk2, Hrh1,
Icam1, Ifi47, Ifitm3, Igtp, Iigp1, Il18bp, Il6st, Inf2, Irf8, Irgm1, Irgm2, Itga5, Itih4, Kcmf1, Klhl2, Krtcap2, Letm1, Lrg1, Lrrc1, Lrrc20, Lrrc59, Ly75, Lypd8l, Mab21l3, Manf,
Map3k6, Map4, Lpcat4, Med27, Mlkl, Mpi, Muc17, Mvd, Myd88, Mydgf, Myo1c, Nab1, Nampt, Nars1, Ncf2, Nkain1, Nlrc5, Nploc4, Nsf, Nubp2, Nucb2, Omp, Or2v1, Otud3, Oxct1,
P2ry2, Parp9, Pgam1, Pgd, Pgk1, Pglyrp1, Pgs1, Pim3, Pkm, Plce1, Pld1, Plekha2, Plod3, Ppa1, Ppard, Ppargc1b, Ppfibp1, Ppp2cb, Prdx6, Prickle2, Prrg4, Prss27, Prss32, Psmb10, Psmb8,
Psmb9, Ptk6, Ptprj, Pycr2, Rab35, Rassf1, Reg3a, Reg3b, Reg3d, Reg3g, Rhbdf2, Rnf157, RP24-323I19.1, Rps6ka4, S100a11, Sbno2, Sdf2l1, Sec61a1, Sec61b, Sema6b, Serinc2, Sgpp2, Shroom3, Sir2l1, Skap2,
Slc25a4, Slc25a5, Slc2a1, Slc35c1, Slc35g1, Slc39a7, Slc49a4, Snd1, Snx10, Socs1, Socs3, Sqle, Srpra, Ssh3, Ssr2, Steap1, Steap4, Sting1, Stk39, Stk40, Stom, Stx18, Tab3, Tap1, Tapbpl,
Tc2n, Tes, Tgtp1, Tgtp2, Tha1, Tifa, Tmco4, Tmem50b, Tmem92, Tnfaip8l3, Tnfrsf1b, Tox4, Trabd, Traf6, Trim6, Trp53i11, Txndc11, Txnrd1, Ubald2, Ubxn8, Vdac2, Yars1, Zc3h12a, Zdhhc17, Zyx

Down-regulated or lower (250):
Tppp, Plod2, Nenf, Nmnat3, Ddc, Ptprt, Pdxk, Tgfbr3, Trim32, Ogdhl, Slc4a5, P3h4, Nes, Ccdc74a, Mmd, Slc6a7, Gas6, Hmcn1, Trim2, Herc3, Slc44a3, Ugt2b5, Gm11735, Fbxl21, Tfpi,
Nox4, Tmem260, Macrod1, Per3, Zfp90, Pard3b, Akr1c14, Myh7b, Rgn, Nrn1, Svip, Clic6, Homer2, Eci1, Zscan26, Hao2, Lyplal1, Hmgcs2, Hsd17b8, Cyp2j9, Stard5, Arhgap33, Anks6, Tinag, Rida,
Slc25a42, Nkx1-2, Plekhg5, Fggy, Ctf1, L3mbtl3, Phldb2, Bphl, D630039A03Rik, Frem2, Sema7a, Zc3h6, Armcx1, Abcd4, Pofut1, Stra6l, Zfp286, Prdm11, P2ry1, Sectm1a, Podxl, Uros, Vkorc1, Shroom4, Ajm1,
Fgfr3, Zfta, Agmat, Lect2, Dach2, 2200002J24Rik, Kdm3a, S100g, Fgr, Tcea3, Zfp964, Zfp395, Csad, Hsd3b3, Mfap3l, Camk1, Pdgfa, Ghr, BC024139, Zfp292, Acp6, Urad, Keg1, Ugt2a3, Carmil3,
Gsdmc4, Cyp4f40, Cyp2c70, St3gal1, Jmjd8, Afm, Cldn8, Gamt, Grk3, Defb37, Cblb, Rapgef4, Agr3, Ptms, Fzd1, Gm17131, Nynrin, Plekhb1, Aldh1a7, Ptov1, Zfp362, Zfp697, Acat1, Dio3, Slit2,
Cbr4, Tshz1, Ak1, Ugt2b36, Thra, Rmnd5a, Abcb1a, Slc25a23, Arb2a, Gm42785, Ttll10, Otc, Wnk4, Asb4, Smarca2, Hsd17b13, Pacc1, Efr3b, Per2, Zmynd8, Slc25a37, Rad9b, Adam7, Cxxc5, Tfpi2,
Ces2a, Tmed6, Zbtb38, St3gal3, Tpmt, Qdpr, Fam234b, Acvr1c, Mettl27, Taf7, Bmp7, Kif12, Usp11, Nfkbia, CH25-588N10.2, Sdr16c5, Zkscan4, RP23-313J14.7, Ogt, Pcgf2, Rapgefl1, Ckmt2, Smpx, Gsdmc3, Armh4,
Col27a1, Chchd2l2, Sypl2, Rab27b, Abat, Ttr, Zfp608, Piwil2, Gstz1, Nnt, Malrd1, Nrg4, Sorbs2, Ugt2b34, Cpm, Tert, Mblac2, Cyp2c67, Aldh6a1, Gigyf1, Zkscan7, Cplx2, Mxra7, Oat, Sstr2,
Acot1, Tlr5, Agmo, Rccd1, Capn13, Fhit, Cyp2w1, Klhl13, Nrep, Gm13529, Golga7b, Aoc1, C4bp, Ak7, Ebpl, Fam222a, Zfp318, Zkscan3, Gask1a, Hapln1, Fndc5, Dhrs4, Nr2e3, Slc23a3, Tpk1,
Cd99l2, Cym, Sphkap, Tmc3, H2az2, BC067074, Tmem117, Prss23, Reep1, Zan, Maged2, Fras1, Thrb, Cth, Adk, Fam107b, Rap1gap2, Ranbp3l, Pcyox1, Selenbp2, H2bc21, St6galnac2, Ctps2, Slc7a8, Dct

Gene list: Iκbα Imposes Fetal Phenotype GSE131186 1
Study: GSE131186
